Flurbiprofen-10 mg/kg in CMC-Rat-Kidney-3d
Rattus norvegicus, Enrichr library DrugMatrix

Set type: genes differentially expressed in rat or human cells and tissues after a compound
Resource: https://ntp.niehs.nih.gov/drugmatrix/

Up-regulated or higher (311):
Psmb10, Acaa2, Anp32a, Slc7a12, Clu, Plac8, Pecr, Nf1, Uap1l1, Tcea3, Pabir1, Med1, Chst10, Dus1l, Glod5, Pck1, Fuca1, Trappc6a, Eef1g, Popdc2, Tff3, Ndufs7, Mpst, Lamp1, Wfdc2,
LOC120101643, Stard10, Ctss, S100a9, Jtb, Ca2, Pnpla2, Dusp11, Naxe, Pdlim5, Ptgds, Ddx24, Kcna2, Hspa8, Cog2, Rpl12, Haao, Sult1a1, Gpx3, LOC682217, Rin2, Decr1, Gda, Prelid1, Cp,
Cnpy3, RGD1561181, Aspg, Atp13a1, Klf9, Pgm2, Hspbap1, Bud31, Acy1, Msrb1, Slc6a18, Erp29, Sertad1, Nudt16l1, Atp5mf, Nlgn2, Rab17, Palm2akap2, Tacr1, Emc3, Slpi, Prodh1, Gmppa, Exosc5, Pkig,
Nme3, Brms1, Mpp1, Lsp1, Sgta, Rpl39, Capn15, Tmem256, C1qc, Nr1h4, Arpin, Txnip, Ptcd3, Map2k5, Pmpca, Adora3, Csad, Nsa2, Sars1, Pkp2, Ccl6, Tsc22d1, Rack1, Rrp7a, Glycam1,
Fcgr3a, Dnajb9, Rabl6, Urod, Alad, Tpt1, Fbxo9, C1qb, Dnpep, Spp1, Odc1, Nat8f3, Fcf1, Tns1, Srrm2, Mrpl11, Rpl10a, Hopx, Cebpd, Npc2, Mag, Wbp1l, Eef2, Rps3a, Clpp,
Psmd4, St3gal5, PTHR1, Ezr, Rps6, Adh1c, Clec4a3, Tgm2, Pcbp4, Glul, Atp6v0b, Plpp3, Stat3, Arpc1a, Slc17a5, Cuta, Fgl2, Rnf7, Ttc1, Sdhb, Cotl1, Atp2b1, Banf1, Prxl2b, Fbxw5,
Eif3g, Kmt2b, Tor1aip1, Arl4a, Ppfia4, Cldn3, Mbd3, Churc1, Tmlhe, Smad5, Emc2, Slc19a1, Phpt1, Tst, Hspa5, Tmem252, Psme1, Ldhd, Klk1b3, Ubxn6, Csde1, Nr1h3, Eci3, Hexa, Bach1,
Fgf9, Ctsl, Gmfg, Scnm1, Mif, RT1-DMb, Araf, Tmem176a, Anapc11, Psmd13, Per1, Folr1, Khk, Acaa1b, Polr2i, Npm1, Cryz, Acp5, Galnt2, Slc22a1, Timm13, Pdrg1, Tsc22d4, Mmp2, Lcn2,
Atp1b1, Rps5, Eif4a1, Trak1, Cyp2e1, Cops6, Slc4a4, Mrps24, Pmvk, Cisd3, Dao, Grhpr, Htra1, Rpl23, Ctla2a, Clic2, Fhl1, Rps10, Ibsp, Ctsf, Mrpl42, C18h18orf32, Usp2, Med25, Unc93b1,
Pitpnb, Adam15, Adamtsl2, C7h8orf82, Cd74, Etfb, Pth2r, Esd, Ephx2, Fkbp5, Vim, Arhgef12, Ctsh, Hmga2, Pfdn1, Gng13, Ren, Ehhadh, Puf60, Vnn1, Serping1, Eif3h, Inhbe, Hrg, Copz1,
Ppp1ca, Mrpl30, RT1-Da, Lyz2, Ifngr1, Ppcs, Ptprj, Lgals3, Rps15, Add3, Slc25a25, Etf1, Rps11, Rpl32, Neurl2, Eps8, Rnaset2, Mgp, Abcb6, Psmd3, Dgkg, Gstp1, Xylb, Uxt, Apobec1,
Snx5, C5h1orf210, Psmb3, Use1, Rpl21, Nop53, Tyrobp, Eef1b2, Rps20, Eif5, Pxmp4, Dnajc15, Cops4, Aif1, Fth1, Mrps35, Dpp7, St3gal6, Ghdc, Cisd2, Adap2, Apoe, Wdfy1, Prodh2, Rarres2,
Vps51, Espn, Man2c1, Tsku, Ip6k1, Psmc4, Gdf15, Diaph1, Sert1, C1qa, Ubl4a

Down-regulated or lower (289):
Acta2, Btf3, Grem1, Fbln5, RGD1565157, Ppfibp1, Nae1, Acox1, Map4k3, Hp1bp3, Galnt11, Ak3, Echs1, Ccng1, Stau1, Nudt4, Nedd4, Atp5mc3, Acss2, Cdo1, Tardbp, Umod, Ppp1cc, Slco1a1, Aadat,
Aldh3a2, Igfbp5, Kifc1, Myh9, G6pc1, Dusp3, Epcam, Fndc3a, Rraga, Timm23, Bri3, Ldhb, Calm2, Selenop, Dnaaf9, Mcrip2, Cltc, Itm2c, Apcs, Adi1, Bkgd, Gal, Nudt7, Nr2f6, Anxa5,
C1qbp, Ppp1cb, Fahd1, Marchf6, Slc38a2, Wsb2, Sdcbp, Sod2, Acsm2, Hnrnpk, Cycs, Nnt, Gnpnat1, Prp2, Fbp1, Mdh2, Cxcl12, Prdx1, Gsr, Immt, Atp5f1d, Arhgef18, Ankrd13c, Atp6v1f, Hprt1,
Ndufa5, Hspe1, Ahcy, Hao2, Vps29, Slc35b3, Snx3, Psma2, Tram1, Jade1, Vdac2, Rbm39, Kctd6, Gsta2, Anp32e, Mccc1, Tspan3, Hnrnpm, Uba2, Nme2, Klhdc8a, Pgk1, Scp2, Fam91a1, Sostdc1,
Nap1l4, Sult1c2a, Atp5mc1, Anxa1, Rab29, Cdc50a, Selenof, Rpl6, Mavs, Mrfap1, Degs1, Retsat, Fxyd2, Psma1, Atp5f1c, Sh2b1, Dstn, Rmnd5a, Atp5pb, Ppp2r1b, Tnc, Sdhd, Tnni3, Bckdk, Igsf11,
Atp5f1a, Gsta3, Snrnp27, Gpm6a, Cdh1, RGD1564906, Tceal9, Slc31a2, Auh, Cpd, Egf, Agxt2, Cox8b, P4hb, Slc25a10, G0s2, Tmed7, Tjp1, Crym, Septin4, Atp6v1a, Ces1c, Gucy1b2, Akr7a3, Serp1,
Pyroxd2, Cth, Snx6, Col4a5, Fmo3, Pole4, Defb1, Txn1, Sod1, Abhd14b, Pcca, Dio1, Coa5, Vdac3, Slc25a30, Pgrmc1, Mal2, Iah1, Ndufb11, Cox7b, Wdr13, Pts, Atp1b3, Gstt3, Rheb,
Rnf128, Ivns1abp, Dhtkd1, Gbe1, Cyp4a8, Kank1, Atp5mc2, Me1, Zfp36l1, Psph, Dnaja2, Cyb5a, Cela1, Inmt, Mrps7, S100a4, Cs, Hipk1, Enpep, Dlat, Rnf5, Kdelr2, LOC690109, Nup153, Btbd1,
Dock8, Hibadh, Cfl1, Osbpl9, Srsf11, Ndufb8, Emc10, Arl2bp, Akr1b1, Gatm, Crtap, Adss2, Smpd1, Ccni, Dek, Eif4g2, Acadm, Cisd1, Gclm, Nek7, Ppp2ca, Cstb, Tpm4, Cltrn, Kiaa1191,
Srsf5, Smim7, Tle2, Cd63, Slc25a3, Vegfa, Ndufv2, Ndrg1, Rap1gap, Nit2, Zfp36l2, Uqcrc2, Pcbp1, Nid2, Cdc42, Sub1, Comt, Msmo1, Rbp1, Dusp7, Hsd11b2, Atp6v0e2, Scoc, Cox5a, Gclc,
Tspan12, Aspa, Sparc, Clp1, Canx, Ankrd10, Calb1, Rida, Bzw1, Hnmt, Tm9sf2, Akr1a1, Pttg1ip, Ehd1, Cryab, Irf2bpl, Arf4, Uqcrh, Lrp2, Sptbn1, Fads1, Tmpo, Pgam1, Thap4, Nrep,
Tmed2, Kat2b, Mrpl53, Mpc1, Atp6ap2, Bckdhb, Snn, Pdcd6ip, Ccdc47, H1f0, Pah, Clcnka, Hbs1l, Lamp2
